# CPC005 A375 6H-gw 5074-10.0

Organism: Homo sapiens
Source: Enrichr library LINCS L1000 Chem Pert
Set type: genes differentially expressed after treatment with a drug or compound
Resource: https://clue.io/

Up-regulated or higher (33):
- AGRN (agrin)
- AHCYL2 (adenosylhomocysteinase like 2)
- ANK2 (ankyrin 2)
- AVEN (apoptosis and caspase activation inhibitor)
- B9D2 (B9 domain containing 2)
- CD55 (CD55 molecule (Cromer blood group))
- DDX27 (DEAD-box helicase 27)
- DPT (dermatopontin)
- EHD2 (EH domain containing 2)
- HNRNPL (heterogeneous nuclear ribonucleoprotein L)
- HSPH1 (heat shock protein family H (Hsp110) member 1)
- IER3IP1 (immediate early response 3 interacting protein 1)
- IFT81 (intraflagellar transport 81)
- INTS3 (integrator complex subunit 3)
- MELK (maternal embryonic leucine zipper kinase)
- PLSCR4 (phospholipid scramblase 4)
- PLVAP (plasmalemma vesicle associated protein)
- PODXL (podocalyxin like)
- POLR3F (RNA polymerase III subunit F)
- PPFIBP2 (PPFIB scaffold protein 2)
- PTK2B (protein tyrosine kinase 2 beta)
- RNASEH2A (ribonuclease H2 subunit A)
- SLC29A1 (solute carrier family 29 member 1 (Augustine blood group))
- SLC30A10 (solute carrier family 30 member 10)
- SNAPC3 (small nuclear RNA activating complex polypeptide 3)
- SRGN (serglycin)
- SRPK3 (SRSF protein kinase 3)
- TMEM258 (transmembrane protein 258)
- ZNF783 (zinc finger protein 783)
- ZNF79 (zinc finger protein 79)
- ZNHIT2 (zinc finger HIT-type containing 2)
- ZNHIT3 (zinc finger HIT-type containing 3)
- ZNHIT6 (zinc finger HIT-type containing 6)

Down-regulated or lower (39):
- MIA2 (MIA SH3 domain ER export factor 2)
- CALU (calumenin)
- CLU (clusterin)
- FAM149B1 (family with sequence similarity 149 member B1)
- PLEKHH3 (pleckstrin homology, MyTH4 and FERM domain containing H3)
- H2BC8 (H2B clustered histone 8)
- CDH3 (cadherin 3)
- CDKN2D (cyclin dependent kinase inhibitor 2D)
- ADAMTS7 (ADAM metallopeptidase with thrombospondin type 1 motif 7)
- HSPG2 (heparan sulfate proteoglycan 2)
- EHMT1 (euchromatic histone lysine methyltransferase 1)
- CCL5 (C-C motif chemokine ligand 5)
- ASIC2 (acid sensing ion channel subunit 2)
- SCYL3 (SCY1 like pseudokinase 3)
- HCFC2 (host cell factor C2)
- AOX1 (aldehyde oxidase 1)
- HTATSF1 (HIV-1 Tat specific factor 1)
- AOAH (acyloxyacyl hydrolase)
- HDAC6 (histone deacetylase 6)
- ERAP1 (endoplasmic reticulum aminopeptidase 1)
- ATOSB (atos homolog B)
- ADM (adrenomedullin)
- REEP4 (receptor accessory protein 4)
- SERPINA6 (serpin family A member 6)
- DNAJB4 (DnaJ heat shock protein family (Hsp40) member B4)
- DDX18 (DEAD-box helicase 18)
- APEH (acylaminoacyl-peptide hydrolase)
- BPIFA1 (BPI fold containing family A member 1)
- LEPR (leptin receptor)
- GCAT (glycine C-acetyltransferase)
- CA4 (carbonic anhydrase 4)
- CEP68 (centrosomal protein 68)
- AKR1B1 (aldo-keto reductase family 1 member B)
- GYS1 (glycogen synthase 1)
- HNRNPH2 (heterogeneous nuclear ribonucleoprotein H2)
- CXCR5 (C-X-C motif chemokine receptor 5)
- CALM1 (calmodulin 1)
- ITGB2 (integrin subunit beta 2)
- HLA-DMA (major histocompatibility complex, class II, DM alpha)
